Organism: Homo sapiens
Source: BioGRID ORCS
Library: Avana (CRISPRn, knockout, Cas9)
Format: Pool, negative selection
Genes scored: 17670
Analysis: CERES
Hit criterion: Score.2 (FDR) < 0.05
Study: Meyers RM (2017), PMID 29083409

Hits (1865):
PSMB6, RAN, BUB3, RPL37, YARS2, RPL23, RPL4, RRM1, PSMA3, DPAGT1, AIRIM, MYC, POLR2J, POP5, RPL12, CDC123, RPL9, CDCA8, PSMD7, WDR82, YRDC, RACK1, SS18L2, RNPC3, PSMD14,
RPS13, WEE1, SRSF2, SYS1, PSMB3, THAP1, SOD2, RPS20, HSPE1, RPS6, SNRPA1, TXNL4A, POLR3K, MED30, NCAPG, GINS2, EEF2, CCND1, EIF2S1, WDR43, NIP7, SBDS, TBC1D3C, TRMT112, FAU,
DBR1, SF1, PRELID1, RPL7, ATP6V1B2, RPS3, SF3B5, WDR75, CHAF1B, DAD1, UTP4, SARS1, MASTL, RBM8A, SNRPB, ALG2, RNGTT, COPB1, TERF1, CENPW, AFG2B, DDB1, INTS3, ZMAT2, CPSF4,
CTCF, DONSON, ZPR1, POLR2L, H3C15, ATP6V1F, KIF11, POLR2I, COPS6, LSM2, POLR1C, TINF2, KPNB1, ORC6, CDK7, NCBP2, RPL27, HNRNPK, SNRPE, PRPF38B, BIRC5, SNRPF, POLE2, MRPS23, NUDT21,
VCP, RRM2, PAK1IP1, RPS11, FARSB, PAFAH1B1, RPL13, CDC23, CIAO1, RPL10A, DDX49, POLR3H, PRPF8, ZNHIT2, PCNA, RPS29, PDCD2, CHMP5, MED11, SPC24, SRSF7, PSMA6, YARS1, DNAJC9, ATP1A1,
RPS19, RSL24D1, PHF5A, NUS1, MAK16, RPL36, FAM86B1, SNAPC5, GUK1, NUP93, CIAO3, ST20-MTHFS, SNRNP27, CCT3, POLR2E, AARS1, GEMIN5, RPS15A, RPL23A, SNRNP200, SF3A1, POLR2D, SMC4, POLR3A, VPS25,
RPL7A, PSMA1, WDR74, PABPN1, RPL8, TSR1, LRR1, SFPQ, SNRPD1, SF3B4, SMG1, PLK1, MMS22L, TXN, PFDN2, LONP1, CDC5L, CCDC86, PRPF19, PPWD1, PSMB4, CHMP6, RPAIN, CDAN1, PSMG4,
RPL31, POLR2C, ARMC7, RPA2, CIAO2B, EXOSC6, DHX33, TIMM10, SOD1, ARL2, ELP5, RPS24, TRIAP1, TERF2, DTYMK, CDC16, MRPL43, ATP6V1G1, NCAPD3, RUVBL1, CDC45, SNAPC3, EXOSC4, BRF2, PSMA7,
CHERP, PCBP1, RPLP0, WDR18, RPL32, TAMM41, EIF3A, KIF23, PSMB5, HAUS1, PSMG3, MARS2, NUP43, HYOU1, COPA, RPP21, ATP6V0C, LTO1, GPN3, HAUS5, UBL5, RPL18A, PRPF38A, TUBB, TMED7,
LUC7L3, NFS1, TBC1D3H, SF3A2, GPN2, CYCS, RUVBL2, RPL11, TAF6, PDRG1, DUT, MRPL21, GINS1, ELP3, QARS1, FCF1, CFAP298, CLTC, MRPS21, CRKL, CHORDC1, ATL2, CDC20, PMPCA, RPS8,
MRPL17, RFC3, SRP14, GARS1, RPL6, ACTR2, SUPT6H, TFAM, CHEK1, NDC80, MIS18BP1, ETF1, NIFK, RBM22, GPN1, ESPL1, DNAJC17, PUF60, PCF11, SMU1, RPLP2, PSMD3, NACA, BRIX1, EIF3CL,
SSRP1, SAP30BP, TUT1, SUPT5H, PSMC6, ATP6V0B, UBE2M, SNRPD2, SDE2, COPS5, DDX55, TIMELESS, URB1, MRPS5, SLC39A7, H3C13, SPCS2, RPS25, CENPN, LYRM4, CDT1, RPL26, SEH1L, HSPA9, YKT6,
ELP1, DDX47, RRS1, SAE1, MCM7, TRAPPC1, RPS27A, TONSL, MRPL33, SNAPC2, COPB2, HNRNPC, PSMD4, SLC7A6OS, RPL18, IMP3, TARS2, UBTF, BOP1, EIF3E, EIF3B, UTP3, NDUFB6, UTP15, RPS9,
ROMO1, PELP1, HNRNPU, DYNLRB1, CCT4, CRNKL1, CDC27, SOX10, BUD31, CPSF2, SUPV3L1, CENATAC, RPS17, NDUFC2, POLD3, GLRX5, PPP2R1A, TBCB, RAD9A, TOP3A, SNAPC1, LETM1, POLR2B, CYC1, POLR2G,
NEDD8, INTS11, TARS1, XPO1, DDX56, SAP18, RPL27A, PRPF31, SEC61A1, DHDDS, CDC6, NXF1, RSL1D1, H2AC20, EIF5, PDAP1, TRRAP, ANAPC11, MRPS11, NAA15, NOC4L, RPL24, MRPL57, SNRNP70, SDHD,
SRFBP1, LSM8, KTI12, CHAF1A, SMG6, H2AC4, RPP30, FEN1, CPSF1, NSF, CENPA, NUP133, DYNC1I2, DHX37, MIS18A, RPL17, COQ4, USP5, UBE2N, TPX2, MRPL18, TTC27, SBNO1, PPP1R2, XRN2,
NOL6, VHL, NEDD1, HSPA5, RFC2, FMC1-LUC7L2, SF3B3, PSMC3, SPC25, THAP11, EIF6, PSMD12, U2AF1, TBCC, PMPCB, SMARCB1, ALDOA, RPS14, SEC13, HSPD1, ZNF830, PSMA4, MCM5, COX11, DHPS,
ARCN1, MRPL12, U2AF2, RPS12, TAF1C, ISCA2, TANGO6, NDUFA8, LRPPRC, RPL19, GINS3, CSNK2B, SMN2, NOL10, PSMD6, PSMA5, MRTO4, MARS1, PSMC5, MCM2, PDCD11, DNM2, MRPL15, MTBP, ZMAT5,
VMA22, NOC3L, PRIM1, EEF2KMT, HDAC3, ACTL6A, HEATR1, RPA3, MRPS31, SSU72, TOMM40, NDUFB4, PMF1, WNK1, ISCU, COG3, NOP10, RABGGTB, PPIH, YJU2, MRPS12, DCTN6, POLR2A, WBP11, ANKLE2,
FBL, PAM16, RPL14, NCBP1, RCC1, RAE1, MED26, OIP5, SNU13, POLR1A, GTPBP4, EIF3G, SRP54, SRBD1, NARS1, RPA1, H2BC6, DDX10, CDK4, NOP2, RNMT, CHMP4B, PPP2CA, IRF4, CDC7,
DDX41, ATP2A2, SRSF1, SMC2, CHCHD1, RPS28, TFB2M, WDR5, ATP6V1A, SPOUT1, EIF4A1, TRAPPC4, EXOSC3, RACGAP1, CNOT3, PET117, NELFB, TRNT1, DTL, RBBP5, TCP1, PSMA2, SRSF3, MRPL10, DHX15,
TRAPPC8, VARS1, NDUFB8, XRCC6, PRPF6, USP36, BUD13, H2BC11, MTOR, TLN1, SASS6, PWP2, ERCC2, LSM7, ACTR1A, CRCP, DYNC1H1, EXOSC8, RRP12, TIMCC, CMPK1, NOM1, BUB1B, GRPEL1, TAF8,
NDUFB10, MRPS9, HARS2, MPHOSPH10, EARS2, RPS5, STRAP, ELL, POLD1, MRPL4, INTS6, RPL15, USP7, POLE, INTS9, NPLOC4, INCENP, SNRPC, DHX8, ATP5ME, TARDBP, NVL, EIF3I, BRAF, BMS1,
CNIH4, SEPHS2, MRPL16, ATP5F1D, PDS5A, ACTR8, EIF2B2, NSMCE3, HAUS6, PSMC2, ALG11, CLNS1A, POLR1E, XRCC5, NAPA, OSGEP, TFRC, SNRPD3, MRPL49, RPP40, RPL28, GTF2B, COA7, SON, RPS15,
GSPT1, PNPT1, MED1, RPS18, UFD1, CARS1, SNUPN, IPO9, EIF3H, RMP64, HYPK, RRN3, MED8, MTPAP, HNRNPH1, PRMT1, PPP1R8, KIN, PSMD11, ZBTB11, SHQ1, DDX21, RPSA, MRPL58, ECD,
MRPL39, PCBP2, CHMP2A, YY1, PGS1, VPS13D, RNPS1, RPL36AL, CDC42, SACM1L, CCNA2, MVK, DDX42, NOP58, FXN, MED6, RPS16, PAXBP1, ANAPC2, TMEM258, VPS51, XAB2, CDC37, RBM25, TSEN54,
CPSF3, SF3B1, RPL35, ANAPC4, RPS23, IMP4, CDK9, AAMP, SYF2, ZNG1B, PHB1, RBM48, ZNF207, MIPEP, WDR55, H2BC13, RABGGTA, MRPL38, CWC22, RPP14, SCAP, NDUFS2, ATR, BUD23, PGD,
EEF1G, NOP56, WDR77, UTP20, DCTN5, AKIRIN2, TNPO3, TBL3, HAMP, KIF18A, NDUFA6, UQCRC2, SCO1, RAD21, ILF3, CAPZB, DPH3, GFM1, MED19, UBA2, UBR4, PRELID3B, IPO13, SLC25A28, NUF2,
HINFP, TTI2, TOP2A, MFAP1, MRPL41, SNF8, COPG1, INTS7, FAM25G, RBBP6, RPN1, KRR1, NDUFS5, DMAP1, TUBGCP2, PRC1, PLK4, PPP4C, TEDC2, BRF1, MNAT1, COX7C, NDUFAB1, POLR1F, WDR1,
WDR48, LSM3, NMD3, PPARGC1B, NOP16, NAE1, RPS7, FNTB, MRPL40, ELOB, GTF3A, NDUFA11, MRPS7, BCL2L1, NUP85, INTS5, DDX54, FERMT2, RRP15, RPS3A, JAZF1, WDR12, PPAN, BOLA2, EEF1A1,
RPN2, ALG1, COASY, SRSF11, HSD17B12, RPL37A, MC1R, GAPDH, KRABD5, NHLRC2, MRPS14, SARS2, NDOR1, RPAP1, KAT8, COPS8, SNRNP25, SNW1, THOC1, CENPK, CHD4, UCHL5, MRPS16, ATP5F1E, EXOSC2,
PTPMT1, H2AC13, CKAP5, OR4F4, TUBG1, H2BC4, SMG5, ELAC2, MDM2, DCLRE1B, SF3B2, CHCHD4, BRD4, ECT2, ILF2, NCAPD2, SCFD1, MRPS6, PKMYT1, CCNH, TAF5, EPC2, AURKB, INTS4, PRPF4,
CCDC174, SRRM1, FDX1, URI1, RPUSD4, COG8, PSMD13, THOC3, PTCD3, PELO, NRDE2, BYSL, MRPL53, AK6, MTREX, KANSL3, NUTF2, DNAJC11, EIF3M, MDN1, SLC25A3, SLU7, SMC3, UFM1, CDK11A,
CWF19L2, ZNF492, ATP5MF, ELP6, RTCB, COX17, NUP205, HMGCR, NUP88, RNF4, PPP1R15B, PIK3C3, POLR3E, WDR3, THOC7, GTF2A1, CDCA5, NCAPG2, MRPL50, SPCS3, EMC7, MRPL55, TFIP11, METTL17, RPTOR,
CENPT, USPL1, TRAPPC3, MYBBP1A, RBBP4, ANAPC5, UQCRFS1, AQR, HNRNPM, CACTIN, PPA2, POLR3B, MRPL32, BORA, UPF1, TBCA, NELFA, PPIL4, PNKP, SRSF10, RAD51D, PDCD6IP, KARS1, PCID2, POLR2K,
UBE2D3, CSTF1, CEP43, VPS37A, TIMM13, PSMD1, GRWD1, VPS41, ANKRD20A2P, SUMO2, CSTF3, MRPS22, H2AC18, ACD, NDUFB7, TRAIP, TOMM22, MRGBP, ING3, FOXD4, DDX18, EIF1AD, WDHD1, TELO2, PSMG1,
HARS1, TICAM2, RIOK1, PPP1CA, C19orf53, MRPS18B, IPO11, H2AC8, GEMIN6, TGS1, NMT1, RBM14, CDK1, ALYREF, RPL5, RIC1, RPAP2, RBM17, CUL2, KRI1, SETD1A, TOMM20, AARS2, ZNF559, VMA12,
FDPS, TEX10, EEF1B2, FAM86C1P, HIRA, DARS1, RPL3, FDXR, NOB1, RPL38, WARS1, MRPL27, GPS1, BANF1, SRP72, TIMM22, PFDN6, CDK6, NOL9, MTG2, SYMPK, ZBTB35, NDUFC1, H2AC12, CCT2,
ACACA, HMGCS1, ARGLU1, NDUFAF3, DDI2, CS, DDX59, CFDP1, IARS1, ANAPC13, TAF7, MST1, RGPD6, COPS3, ELOA3BP, EIF3F, PRORP, RIOK2, MCM4, SGF29, NAT10, MCM3, MRPL13, CSE1L, NOP14,
CINP, ZNF254, EIF4E, ZC3H8, TTC1, NUP62, RBM39, YPEL5, HLA-C, ST20, ADSL, MCAT, METTL16, CMTR1, PPA1, ZFC3H1, RICTOR, COQ2, SRSF9, PI4KA, ATP5F1C, NHP2, NFYB, NOL7, SDHC,
SART1, SF3A3, ERH, EBNA1BP2, HEMK2, RUMY2, EXOSC1, COX5A, ERAL1, CCT5, RFT1, E4F1, HAPSTR1, MED22, DNAJC8, ABCF1, EFL1, SNRPG, ALG14, AFG2A, SURF6, NUP107, MOCS3, TSEN34, WDR70,
IK, GTF2E2, ARID1A, ELP2, NCOA4, MRPS18A, RRP7A, NLE1, CHMP7, MRPS34, CIAPIN1, COPZ1, MCMBP, SCD, RPS2, NOP53, NUDC, RPF2, CPSF6, EPRS1, VPS28, TFAP2A, UNC50, EIF3D, DDX24,
DPM2, TMA16, GCN1, VPS35, SGO1, CEBPZ, GEMIN4, OVCA2, FBXO5, GTF2H4, MVD, EXOSC10, SUPT16H, NDUFAF8, EMC3, MED4, NUP153, ATP1B3, THG1L, DENR, PRPF3, COA6, DIS3, TPT1, MTRF1L,
THAP12, CHTF18, U2SURP, DCTN3, PPP1R7, TIMM44, POLR1H, ISY1, MLST8, HAUS4, IARS2, GGPS1, PSMD2, NSA2, NASP, LAMTOR4, DOLPP1, GTF3C5, FOXRED1, NDUFA2, CDIPT, KAT5, BANP, UBC, NPIPA1,
NDUFS3, EIF4A3, PAF1, ESF1, LCE1C, ZEB2, CTDP1, TSFM, UGCG, COPS4, MAD2L2, HUS1, MRPL9, EMC6, BRD1, RBMXL1, NPIPB5, PPP1R12A, MRPS18C, NRF1, POLR2H, SUGT1, TAF1D, POLG2, NAA25,
H2AC14, YBX1, CDC40, SMARCE1, ACIN1, NOP9, GLE1, EWSR1, H2BC14, DSN1, UBE2I, H4C12, DDX23, MITF, AHCTF1, PKM, CLP1, URM1, CRTC3, NFYC, EIF2B3, MED20, CXXC1, COX15, METTL14,
ZC3H18, MED9, WDR7, RBM28, SART3, DHFR, PSMG2, UBE2L3, METTL3, PSMB2, MRPL19, GNL2, PTPN23, MED17, COX4I1, NUP54, PTPA, PRMT5, STX5, DARS2, MRPL34, SEC61B, LIAS, EIF2B1, NDUFAF7,
PTK2, MAGOH, PRPF40A, MMS19, POLE3, NCAPH2, EMC4, SURF1, RBBP8, SKA3, BARD1, BPTF, CTNNBL1, BRCA1, PRRC2A, LINC03124, AFG3L2, PPP6C, DPF2, MEPCE, POLR1B, COG7, FBXW11, PGAM1, IBA57,
RAD1, PPIA, XPO5, PYROXD1, PSMB1, SERBP1, ADNP, NAA50, HSPA14, DYNLL1, NPB, MIMS1, UQCRB, NR2C2AP, 729574, PHF12, BIRC6, SRCAP, IPO7, EIF2B4, COX5B, COPE, CCT8, CENPH, KCMF1,
MRPL54, DDX27, MRPL28, SEC16A, EP300, COQ7, TICRR, HELZ, TMEM201, SEM1, ZNG1C, UBA3, EIF5A, PDE12, WHAMM, RTRAF, HSF1, CHKA, FGF10, SRP19, YEATS4, LINC02875, PNN, TRAPPC5, CLUH,
RSRC2, RRAGA, GBF1, UQCRH, SMNDC1, POLA2, SKIC8, EMC1, BAP1, CTU2, RAD17, ABHD11, AP2S1, ARIH1, PWP1, NDUFAF1, SPATA31A6, PPP1R11, CUL1, RAD51, POLR3C, CNOT1, COG1, RNF40, MSTO1,
CCAR1, STON1-GTF2A1L, GTF3C6, OSTC, ABCE1, ADAT2, USF2, MICOS10, NDUFA5, PPP2R2A, RARS2, MRPS35, CSH2, TSEN2, NBPF15, GRSF1, INS, CAMLG, PLA2G10, GOSR2, AURKA, POLR2F, MRPL20, YAE1, POLR3F,
NDUFB3, GFER, GTF2H1, DDX11, ANKRD11, DCTN2, SEC61G, MED18, ZNF574, URB2, LARS2, NDUFS8, VPS33A, HSPE1-MOB4, RPL34, UROD, NDUFS1, DR1, COA5, METAP1, MRPS10, SAMM50, VPS18, THOC5, MRPL1,
KPNA6, RAB11A, MAT2A, RITA1, EFTUD2, NDUFB9, TTI1, UPF2, POP7, SLC35B1, LSG1, PDCD7, PPRC1, BUB1, RPLP1, FANCF, WASHC5, YJU2B, RANGAP1, AP2M1, DDX19A, FIP1L1, PPP1R10, EPN3, GATC,
RCC1L, EIF4G2, LSM11, MRPS26, TXN2, NDUFA10, MRPL22, OTOP1, MRM2, LRRC37A3, GAR1, NUDT4, GOLGA6L1, B4GALT5, POP4, IFITM3, MKRN1, AQP7, EIF4G1, FARSA, ENKD1, SNRNP40, HSCB, SPTLC1, ADRM1,
PTCD1, GSTP1, BCAR1, CDCA3, RPL30, RPS19BP1, UBQLN1, RPUSD3, ZWINT, TUBE1, CNOT2, KIF18B, SUGP1, GOLGA6A, PES1, TIMM17A, MRPS27, PFN1, PDCD6, RSAD1, SLC25A1, COA3, TTC4, NDUFB2, CTXN1,
ATP6V1E1, COMMD3, SFSWAP, GJA3, PDCL, EXOSC7, CRLS1, NRBP1, NUMA1, ICE2, TNNT2, LSM4, HAUS3, SRRM2, RRP1, COG6, TADA1, COX10, DDOST, IPO5, ATMIN, AP1G2, DPH2, POLR3D, MALSU1,
COG2, LTV1, HMGN2, HJURP, MCM6, ATP5F1A, GSTT2B, RCL1, PRDM10, H1-4, NAA30, ACTR6, H2BC3, SDHB, PC, MRPS24, PAGR1, MRPS2, SRF, RAB7A, H3-3A, CTR9, SPNS1, RAB21, UQCRQ,
AURKAIP1, TPI1, TUBGCP6, BCS1L, RPE, EIF4B, NOL12, SDHA, NCAPH, TRAPPC11, ZNF816-ZNF321P, SLX1A, GINS4, TEDC1, TP53RK, NUP160, GTF2A2, MRPL46, GTF2H2C, POTEG, TAF6L, POLG, NOA1, DPM3, NOTCH2NLA,
RHOQ, PARS2, TCOF1, KXD1, CLPS, TAF4, TRUB2, GMPS, TAF1B, TSLIG3B, DBF4, CSNK2A1, SAP130, ZNF593, SRRT, CEP192, SENP6, EIF3J, RBM42, CLPB, GTF3C3, COX19, TFB1M, MED28, KRTAP4-2,
GMPPB, TBCD, DRAP1, DNM1L, TUBGCP3, NUBP1, OR2T5, NKAPD1, TTF2, PSME3, MCM3AP, UBAP1, ZNF236, TTK, COXFA4, EXOC1, HTRA2, SRPRA, FEM1C, VMP1, TWNK, GET3, SLC25A51, PMVK, H2BC18,
STT3B, ZNF407, USP8, RPS27, LARS1, MRPL36, PDCD5, ACTR10, IFITM2, RPL7L1, SPRTN, SEPSECS, ZMYM4, ECI1, EIF1, SMARCA4, MTCH2, WASHC3, EMC2, SKP2, TUBA1B, HAUS8, FOXD3, MTRNR2L8, NGRN,
TUBGCP5, CCNL1, POLRMT, TPR, TRPM7, RFC5, STOML2, KATNB1, GCSH, NAF1, H4C1, TUBB8, DDX28, DHX16, MBLAC2, IPPK, MRPL44, NEK6, EML2-AS1, FXYD1, EIF2B5, RHOA, MTG1, COG4, PAXIP1,
PUM1, MARK2, SRP9, MRPL2, H3C7, AHCY, WDR46, KRTAP5-7, PRR5-ARHGAP8, RGP1, AIP, CLPP, NOC2L, DDX51, CCDC59, GET1, NAIP, LENG8, NOLC1, MRPL48, KCNJ11, RTTN, MAU2, ATRIP, GTF2E1,
MGAT1, GTF2F2, HEATR3, KRAS, MTERF3, SLC39A10, HECTD1, SDF2L1, LIN7C, PABPC1, RPL13A, STAMBP, SRSF6, CCDC9, SYNCRIP, COX6B1, H3C1, TXNL4B, NDUFB5, COQ5, SNIP1, KANSL2, VPS45, MSRB1, NUBP2,
RPL41, CHMP3, DIDO1, UTP23, GOLGA8K, ARPC3, TIPRL, PPME1, MEX3A, POT1, SF3B6, PSME1, FARS2, PYURF, CNN2, VARS2, SSBP1, NUDCD3, CYS1, ZNG1E, LRRC37B, COMMD2, MAX, NDUFAF4, C22orf23,
MED10, COP1, TM9SF2, NELFE, WDR33, RMI1, SEC62, SLC25A26, VDAC1, TRMT5, RPIA, TIMMDC1, TSPYL5, SEC63, KAT7, MED7, FAM32A, TOR2A, KEAP1, SRSF4, MRPL35, PPP4R2, H3C11, TEFM, EEF1AKMT3,
CEP152, PALM2AKAP2, KCNK12, DCTN4, NPIPA5, TRIT1, NUP98, CCDC107, RAB10, GPC1, CTPS1, TIMM29, EXOC8, DLG1, BORCS7, DOLK, RPRD1B, ELOA, NAPG, UFL1, MRPS30, CPNE7, DNLZ, HMGA1, FANCM,
PHB2, RNASEH2C, TIMM23, METAP2, CDH1, POLD2, PSMC1, FBN3, IQCC, TMX2, SCAND1, NDC1, CARS2, NAA35, LAMTOR1, INTS8, C9orf78, FASN, NBAS, LIPT1, NOL8, CENPP, NDE1, PMM2, UGT1A7,
NUP35, OSBP, JMJD6, ICE1, ZFR, ACTB, RBAK-RBAKDN, UTP25, CASTOR3P, DDX20, SNAP23, ZNF442, TUBA1C, USP10, EEF1E1, NCKAP1, CEP131, COX6C, OR11H1, SKP1, ZNF283, CCIN, KLC2, VIRMA, ANAPC15,
GNL3, SLIRP, DDX1, CCNF, ABT1, SOX15, NOPCHAP1, ADCY3, RBM19, MOK, ATP5F1B, ISG20L2, INTS1, KIF20B, EXOC7, PHAX, DNAJA3, TMEM127, UQCR10, WDR83OS, CFD, SUZ12, UXS1, COX16, SLAIN2,
FOXD4L6, BRD8, SMG8, FH, SUCO, ATP5IF1, SLC39A9, ZW10, DNAAF10, TMEM242, HSD11B1L, MTRFR, GAK, GEMIN2, PPM1E, NSMCE4A, STAT5A, DCTN1, DNAJC13, E2F3, PGM3, DGCR6L, COX18, C1QBP, DICER1,
HOXD11, WDR88, ZMYND8, MRM3, COPS2, RHPN1, DOHH, SACK1E, FAHD2A, RANBP1, FASTKD4, CYB5B, TADA3, POP1, NUBPL, ARGFX, IFNLR1, NPAT, NUP214, SETD5, PLRG1, USP1, TOPBP1, NUCB1, KNL1,
FRG1, NBPF11, ARPC4, GEMIN7, POLE4, EP400, CHMP1A, DHX36, CDK2, BOD1, NAGLU, QRICH1, ELOC, PREB, SETD2, BRCA2, OR3A3, SIN3A, PLEC, YTHDF2, RPS21, E2F1, KCNK4, TMEM134, INTS10,
PTDSS1, TAF3, KIF22, SLC39A5, TPP2, TKT, ZNHIT6, CNDP1, DUSP22, WASHC4, NDUFV2, UBE2H, GTPBP8, ARMC6, GLRX3

Screen: Cell-essential genes in Mel Ho
To identify gene hits at an FDR < 0.05, ORCS estimated FDRs for the CERES Avana dataset using customized gold-standard positive and negative sets of genes. The custom positive set included genes essential in at least 90% of cell lines in both the CERES Avana dataset (PMID:29083409) and the 10 lines included in Bertomeu et al. (PMID:29038160). The custom negative set included genes essential in zero cell lines from one of the two datasets and in <=10% of the other dataset.
Cells: Mel Ho (Melanoma Cell Line)
Setup: Timecourse, 21 Days
Phenotype: cell proliferation
